Organism: Homo sapiens
Source: Enrichr library LINCS L1000 Chem Pert
Set type: genes differentially expressed after treatment with a drug or compound
Resource: https://clue.io/

Up-regulated or higher (57):
- ADH5 (alcohol dehydrogenase 5 (class III), chi polypeptide)
- ADRA2A (adrenoceptor alpha 2A)
- AGL (amylo-alpha-1,6-glucosidase and 4-alpha-glucanotransferase)
- AKT1 (AKT serine/threonine kinase 1)
- AP3B1 (adaptor related protein complex 3 subunit beta 1)
- ASRGL1 (asparaginase and isoaspartyl peptidase 1)
- ATP2B1 (ATPase plasma membrane Ca2+ transporting 1)
- CASP1 (caspase 1)
- CD47 (CD47 molecule)
- CD55 (CD55 molecule (Cromer blood group))
- CDHR1 (cadherin related family member 1)
- CDKN2D (cyclin dependent kinase inhibitor 2D)
- CPA4 (carboxypeptidase A4)
- DHX38 (DEAH-box helicase 38)
- EMX1 (empty spiracles homeobox 1)
- ERG28 (ergosterol biosynthesis 28 homolog)
- ERLIN1 (ER lipid raft associated 1)
- EYA2 (EYA transcriptional coactivator and phosphatase 2)
- FERMT2 (FERM domain containing kindlin 2)
- GRID2 (glutamate ionotropic receptor delta type subunit 2)
- HESX1 (HESX homeobox 1)
- HSD17B11 (hydroxysteroid 17-beta dehydrogenase 11)
- ITGBL1 (integrin subunit beta like 1)
- KRT16 (keratin 16)
- LHFPL6 (LHFPL tetraspan subfamily member 6)
- MAIP1 (matrix AAA peptidase interacting protein 1)
- NEU2 (neuraminidase 2)
- NPEPL1 (aminopeptidase like 1)
- NQO2 (N-ribosyldihydronicotinamide:quinone dehydrogenase 2)
- NRSN2 (neurensin 2)
- NRTN (neurturin)
- PKLR (pyruvate kinase L/R)
- PLP1 (proteolipid protein 1)
- PLXDC1 (plexin domain containing 1)
- PLXNA1 (plexin A1)
- PLXNB1 (plexin B1)
- PPP1R14B (protein phosphatase 1 regulatory inhibitor subunit 14B)
- PRX (periaxin)
- RBM15B (RNA binding motif protein 15B)
- REEP4 (receptor accessory protein 4)
- RFPL2 (ret finger protein like 2)
- RFX1 (regulatory factor X1)
- RIMS2 (regulating synaptic membrane exocytosis 2)
- RNASEH2A (ribonuclease H2 subunit A)
- RPA1 (replication protein A1)
- RRP8 (ribosomal RNA processing 8)
- SERPINB13 (serpin family B member 13)
- SERPINB3 (serpin family B member 3)
- SLC30A10 (solute carrier family 30 member 10)
- SLC38A6 (solute carrier family 38 member 6)
- SMYD3 (SET and MYND domain containing 3)
- SNCA (synuclein alpha)
- SPINK2 (serine peptidase inhibitor Kazal type 2)
- SRPK3 (SRSF protein kinase 3)
- STXBP2 (syntaxin binding protein 2)
- TADA3 (transcriptional adaptor 3)
- WIPI1 (WD repeat domain, phosphoinositide interacting 1)

Down-regulated or lower (26):
ADGRA2, AMD1, ANKRD36BP2, ARL1, ATN1, ATP6V1D, CACYBP, CAPNS1, CCDC144A, CDC16, CIAO3, CYP2C9, DDX19A, DNAJC9, DTNB, EED, EID1, FOLH1, FZD7, GUCY1A2, NOTCH1, P4HA2, PLS1, STK38, TGFBR2,
ZNF862

Set: CPC010 VCAP 24H-BRD-K00028814-10.0
